Organism: Homo sapiens
Source: Harmonizome dataset LINCS L1000 CMAP Chemical Perturbation Consensus Signatures
Set type: small molecule perturbation
Association: gene-small molecule associations by differential expression of gene following small molecule perturbation
Measurement: gene expression by L1000 assay

Increased expression (189):
ARF4 STAM2 UBXN2B MORF4L1 SNX16 TMED7 SMAD5 POLI DSG2 CLK4 MERTK ZNF177 IBTK SGMS1 NUDT13 ODR4 MED21 CTNNAL1 PUM2 GTF2H5 DEK DYNLT1 SNAI2 MAPK1IP1L TAB2
RAP2C NFYB LINC00115 ZNF518A SCN3A SMAD4 DUS4L SRP9 ADI1 BLTP3B CCNT2 OLR1 RASA1 PTP4A1 CXCL11 ZNF280D NIPBL KPNA5 ZFR ETFA TRMT11 ZNF141 CHM MTREX BBIP1
UGGT2 TVP23B TUSC3 FAS RAB9A MAT2B CYB5R4 KLHL12 PCNP AP1AR BNIP2 CDC73 DCTN4 C11orf71 MAGEC1 RB1CC1 FOXN3 TRAPPC11 EXOSC8 TARS1 C9orf40 FZD7 SOCS6 SMC2 BET1
APOOL JAK2 SEC23B SLC39A9 PPM1B NEK1 MATR3 ZNF37BP STX17 PEX1 FZD3 PMPCB ATXN10 CCDC90B SPG21 RAB23 ERI2 CCT6B ZNF208 CASD1 RCOR3 CNIH1 SMARCA2 DUSP4 MFAP3
PAIP1 ZNF354A RAP1A COMMD10 RAB28 HIVEP1 REEP5 ZFX CDC37L1 NAA35 PEX7 MMADHC DUSP12 SMCHD1 ANKRA2 H2AZ1 OARD1 ATP6V1C1 ZNF532 SPTSSA E2F5 GOLPH3 ZBED4 PDE10A FAM114A2
ACSL6 PCNX4 FNDC3A HERC2P3 ADPRM ELL2 ZZZ3 BCKDHB ATRX TMC5 TMEM33 OTUD4 N4BP2L2 NDUFA6 STK38L ST3GAL6 ACTR2 RTRAF MAP4K5 GMNN LSM3 LRP2BP UBE2K CEP55 SENP7
P2RY10 PPP4R3A AZI2 ZBTB1 SOAT1 UBA6 KYNU CEP135 MARCHF7 SREK1 CAAP1 ING2 EHF AFF4 DERL1 THAP10 LYPLA1 CD59 TUBGCP5 HDGFL3 FBXW11 EXOC5 RPRD1A ZNF117 SCAMP1
TMEM14B MACIR VPS13A ZNF292 GTF2A2 CHTOP NAA50 CEP152 ANAPC10 PGK1 RBM7 GIN1 HTN1 CROT

Decreased expression (307):
DNM1, RALY, BIN1, NADSYN1, EGLN2, TINAGL1, LTBP4, NPDC1, FLOT2, NUCB1, CLIP3, SEC24C, MAPK3, MAP4, MVP, MMP15, ARHGEF1, PLD3, PTPN6, BRMS1, RAB4B, B4GAT1, ADRM1, CLSTN3, PRKCD,
MYBL2, MT1E, GTF2F1, SLC38A12, AMH, OGFR, TCTN2, ATN1, CSK, PPP6R1, MYH7B, PALM, CLPTM1, FSHB, PPP2R1A, SIRT6, SGTA, CARTPT, CORO1B, PRPF6, MAN2B1, CCDC9, GBF1, CCL2, CEP131,
CTDP1, RBM42, POLD1, PCGF2, EIF2B5, MED9, DDX49, PA2G4, PITPNM1, SLC12A9, MICAL1, UNC93B1, SNRPA, BAZ1B, IRF3, SLC9A3, ABCA7, SYN1, SUGP1, TRPC4AP, SIGIRR, MYG1, IGF2BP2, FES, SUPT6H,
FBXO2, AATF, HPS1, BLTP2, SLC16A8, MRPL4, GSK3A, RUNDC3A, OTUB1, XRCC1, CEACAM21, ZNF444, ATP13A2, RNF126, MAP1S, AAAS, SEMA6B, SAFB, INTS11, OGDHL, CHMP1A, KANK3, NHERF1, RASSF7, TIMP2,
DCTN1, EVPL, AP2M1, TUBB3, AP2S1, ABCG4, NOC2L, HIVEP3, EDN1, CIC, SH3GL1, CBFA2T3, AP2A2, GNB1, CNOT3, ARFGAP3, PARL, GSDMD, APLP1, PSMD3, CCL24, AGPAT2, SIRT2, S1PR4, ITPKC,
PAK4, CACTIN, KDELR1, CCHCR1, CAPNS1, RENBP, SF3B4, SDF4, MAP3K12, ALG3, SH3BP1, KCNK10, RHOG, EPN1, SPTAN1, HSPBP1, CTSD, RHOC, SFXN3, RGS3, LAMC3, ACVR1B, HS1BP3, ABHD17A, PDCD11,
MAP2K2, MAP4K2, IQSEC3, CACNB3, CHODL, PSMD2, PSMC5, PKN1, MAN1B1, MOSPD3, CDK10, GH2, RNF208, TRAPPC9, REEP2, ABCA2, MYL3, SF3A2, ERAL1, HIF3A, ATP1A3, DGKZ, ARPC5L, DHRS3, GDPD5,
TPPP, RPS6KB2, E2F1, SPTBN4, GIT1, PODXL2, GET1, PELP1, GP9, DENND1C, CDK5RAP2, CCNP, IL12RB1, ARMC7, ISYNA1, TRAF2, P3H1, GPI, EIF4G1, DNM2, SH3BP2, PRMT7, SLC35C1, CD79B, FSD1,
ARL6IP4, SPSB1, ATP13A1, ADGRL1, FBXL15, ATP2B3, MYO15A, VPS33A, CCDC106, NRBP1, MIER2, SLC2A6, GNB2, ZNRF4, TRIM28, BLVRA, RAPGEFL1, MT1HL1, SEC61A1, KCNQ3, NDUFS7, C1orf35, MC1R, DEFA6, LTK,
UNC119, DMWD, CSNK2A2, ATP6V0A1, LRP3, ACOT7, POR, MAP4K1, SEZ6L2, SDK2, MMP26, GMIP, RDH5, LIG1, SH2B2, PLD2, RUSC1, NDUFV1, ABCB8, PRKCSH, PSMD13, CDHR2, ATAD3A, CD72, CHRNB2,
SCAMP5, SAMD4B, PRKD2, PRPF31, ARHGDIA, TUBGCP2, TSHB, CPNE1, RNF126P1, ATP5F1D, PSMC4, PTGDS, ACTR1A, ACTN4, CXXC1, ZC3H3, BCORL1, LSR, PPP2R5D, JAK3, TBX19, CCND3, PNPLA2, AAMP, SLC12A4,
BCL7C, ZDHHC18, EEF1A2, VPS4A, COLGALT1, RAP1GAP, PPM1G, SFSWAP, ERCC2, CALY, IMPDH1, REM1, CDHR5, CPTP, TBC1D10B, FAM131A, PBXIP1, IRF7, ADRA2C, PRDM12, NCR2, AHDC1, HMG20B, FCHO1, SHBG,
TBC1D17, COG4, SLC7A10, HARS1, TMC6, PICK1, KHK

Gene set: BRD-K02066524
